21 Hbv-Hcc Non-Neoplastic Tissues GSE94660 1
Homo sapiens, Enrichr library RNAseq Automatic GEO Signatures Human

Study: GSE94660
Set type: genes differentially expressed between conditions of a GEO RNA-seq study

Up-regulated or higher (250):
ABCC10, AC243687.1, ACSL4, ANAPC7, ANKRD52, ANLN, AP3M2, ARHGAP11A, ARHGEF11, ARHGEF39, ASF1B, ASPM, ATAD2, B3GALNT2, BARD1, BIRC5, BUB1, BUB1B, C5orf34, CAD, CBFA2T2, CBX1, CCDC14, CCDC163, CCDC97,
CCNA2, CCNB1, CCNB2, CCNE1, CCNF, CCT6A, CD34, CDC20, CDC25C, CDC45, CDC6, CDCA2, CDCA3, CDCA5, CDCA8, CDH13, CDH24, CDK1, CDKN3, CENPA, CENPE, CENPF, CENPH, CENPI, CENPK,
CENPL, CENPM, CEP55, CIP2A, CKAP2L, CLSPN, CNOT6, COG2, COL15A1, CPSF6, CREB3L2, CTC-471F3.5, CTD-2116N17.1, DCAF16, DEPDC1, DEPDC1B, DHX57, DIAPH3, DLGAP5, DNAJC9, DNM1L, DNMT3A, DROSHA, DSCC1, DTL,
DYRK2, E2F1, E2F2, E2F7, E2F8, EBF2, ECT2, EHMT2, EME1, ENAH, ENTREP3, EPRS1, ERCC6L, EXO1, EZH2, FAM220A, FANCE, FANCI, FBXL18, FBXO43, FLVCR1, FOXM1, GABRD, GBA1, GMPS,
GPC3, GTSE1, HCFC1, HECTD2, HJURP, HMGXB3, HMGXB4, HMMR, HPS3, ILF2, ILF3, INCENP, INTS8, IQGAP3, ITGA6, ITGB3BP, JRK, KCNJ5, KCNN3, KHDC4, KIF11, KIF14, KIF15, KIF18A, KIF18B,
KIF20A, KIF23, KIF2C, KIF4A, KIFC1, KPNA2, LAMC1, LRRC37A6P, LRRC37BP1, MACROH2A1, MAD2L1, MCM3, MCM6, MDK, MELK, MKI67, MND1, MSH2, MSTO1, MSTO2P, MTBP, MTFR2, MYO5C, NCAPG, NCAPH,
NDC80, NDRG3, NEIL3, NEK2, NSD2, NTAQ1, NUF2, NUP205, NUP62, NUSAP1, NVL, ORC1, PARPBP, PIAS3, PKMYT1, PLK1, PLK4, PLVAP, POLQ, POLR1A, PRC1, PRR11, PSMC3IP, PTTG1, PYCR2,
PYGO2, RACGAP1, RAD1, RAD51AP1, RAD54L, RALGAPB, RASSF4, RBM12B, RDM1, RFC4, RRM2, SACK1D, SANBR, SCAMP3, SCNM1, SEPTIN8, SETDB1, SF3B4, SGO1, SGO2, SHCBP1, SKA3, SLC26A2, SMC4, SNX27,
SOCS5, SOCS7, SPATS2, SPC24, SPC25, SPDL1, SSR2, STC2, STIL, STMN1, STXBP4, TACC3, TARBP1, TBC1D16, TBC1D31, TCERG1, TCF19, TICRR, TIGD7, TMEM201, TOP2A, TOPBP1, TPR, TRIM11, TRIP13,
TROAP, TTK, UBAP2L, UBE2C, UBE2T, UCK2, USF1, USP39, USP49, VPS13B, VPS45, VPS72, VSIG10, WASHC2C, WDHD1, WDR76, XRCC2, YEATS2, ZBED5, ZBED8, ZNF142, ZNF318, ZNF322, ZNF512, ZNF623

Down-regulated or lower (250):
F8, MYD88, MT1M, DYNLT5, TIMD4, C14orf180, WNT2, TMEM25, PITPNM3, GCDH, TKFC, TUBE1, CLEC1B, GRIN2B, BCO2, BCKDHB, PNP, CIDEB, SYT10, PLAC8, MYO16, LHPP, LPAL2, CHRM2, COX6B1P4,
ACADL, ADGRG7, N4BP2L1, SFRP1, CXCL14, BMP10, SLC9B2, ADAMTS13, NCAM1, PINK1, GNE, IGFALS, AADAT, ASS1P2, PDE2A, MT1F, ADCY1, IL27, HK3, C3orf85, GRPEL1, CRHBP, ANGPTL6, RSPO3, TM6SF2,
CCL14, IL1RAPL2, NUDT10, MT2A, SACK1F, IL33, PTH1R, MME, NOAZFP, CLEC4G, RXFP1, ACSM3, ASS1, SLITRK6, MRC1, SPSB4, CES4A, COQ9, CSRNP1, CYB5D2, PLA2G15, ECM1, RETREG1, DNAJC25, CNTN3,
ASPA, SMUG1P1, CLEC4M, LDHD, SYT9, MAN1C1, RP11-1259L22.2, NAT1, TMEM131L, SLC25A20, AC005077.14, LRRC4, MMAA, MRO, CD5L, FCN2, LILRA5, TMEM220, PLPP3, GPD1, CYP1A2, SULT1A2, BBOX1, RBP5, RNF125,
ASPDH, THNSL1, MPC1, HINT2, HEPN1, KDM8, NAT2, GDF2, NBPF13P, CIAO2B, ALDH2, PLGLA, HAO2, ANXA10, TBXA2R, LCAT, MYOM2, TTC36, COX4I1, ACADS, HEPACAM, TFPI2, CDA, LRAT, AVPI1,
GOT2, STAB2, HMGCL, DACH1, CYP3A43, MGMT, HADH, MT1G, MLYCD, KCNN2, ECHS1, GCH1, MYO10, NOCT, COLEC10, BMPER, CFAP68, CNDP1, SDHA, APOF, CCBE1, TK2, PDE7B, PDE11A, NIT2,
FCN3, KAZN, LRRC55, GPM6A, SDHB, PGM1, VIPR1, ALDH1B1, MARCO, SULT1E1, DNASE1L3, ACAA1, INS-IGF2, GPR146, TANGO6, CETP, TMEM82, AMD1P4, SIGLEC11, CCT6B, CHST4, IL13RA2, ID2, FPR2, NOL4,
ANKRD37, MSRA, GSTZ1, CROCC2, FRMD4B, GRAMD1C, HAMP, COL6A6, IDO2, ARID3C, THRSP, LONP2, NUDT6, UBALD1, FEZ1, KIF19, HSD17B13, ITLN1, MACROD1, DIRAS3, LRRN3, MUC6, PAMR1, OIT3, ESR1,
FAHD2A, LHX2, MT1X, FOLH1B, ADK, CLTRN, HHIP, CFP, PLGLB2, AMHR2, NDEL1, TH, FAM167B, RP1-95L4.4, CTSL, NPY1R, SUCLG2, SRD5A2, SLC7A8, P3H2, IL17RC, GALNS, BDH2, RND3, DDX19B,
ZFP1, NDST3, DECR1, FAM13A, GCSH, KBTBD11, CYP39A1, NXF3, SEC24B, ANKRD55, SLC19A3, RIPOR3, HAAO, ACKR5, ZGPAT, EHD3, CAMK2B, LILRB5, PVALB, LYVE1, GNAO1, RDH5, ETFDH, COL25A1, ADRA2B
